GSE200502 0 V 1 TESTOSTERONE MOUSE
Mus musculus, Enrichr library RummaGEO DrugPerturbations 2025

Study: GSE200502
Set type: genes differentially expressed after treatment with a drug or compound
Resource: https://rummageo.com/

Up-regulated or higher (27):
Abca1, Acot11, Arhgef37, Art4, Coq8a, Epas1, Eya1, Fam237a, Hnmt, Il11ra1, Kcng4, Klhl29, Mcidas, Mt3, Oca2, Ogdhl, Pgap2, Plcl2, Prxl2a, Psen2, Rexo2, Rtl4, Skap1, Slc16a14, Vcam1,
Zfp185, Zfp536

Down-regulated or lower (69):
- Apbb2 (amyloid beta precursor protein binding family B member 2)
- Hc (hemolytic complement)
- Cemip (cell migration inducing protein, hyaluronan binding)
- Agt (angiotensinogen)
- Ptgfr (prostaglandin F receptor)
- Olfm3 (olfactomedin 3)
- Crybb1 (crystallin, beta B1)
- Tspan12 (tetraspanin 12)
- Epb41l1 (erythrocyte membrane protein band 4.1 like 1)
- Plekhg4 (pleckstrin homology and RhoGEF domain containing G4)
- Scn9a (sodium channel, voltage-gated, type IX, alpha)
- Snap91 (synaptosomal-associated protein 91)
- Phf20l1 (PHD finger protein 20-like 1)
- Homer2 (homer scaffolding protein 2)
- Clstn3 (calsyntenin 3)
- Bean1 (brain expressed, associated with Nedd4, 1)
- Cryba4 (crystallin, beta A4)
- Nrcam (neuronal cell adhesion molecule)
- Onecut2 (one cut domain, family member 2)
- Cdkn2b (cyclin dependent kinase inhibitor 2B)
- Osbpl3 (oxysterol binding protein-like 3)
- Mdfi (MyoD family inhibitor)
- Cd207 (CD207 antigen)
- Rims2 (regulating synaptic membrane exocytosis 2)
- Atp13a3 (ATPase type 13A3)
- Abcb1b (ATP-binding cassette, sub-family B member 1B)
- Galnt13 (polypeptide N-acetylgalactosaminyltransferase 13)
- Muc5b (mucin 5, subtype B, tracheobronchial)
- Kcnab3 (potassium voltage-gated channel, shaker-related subfamily, beta member 3)
- Islr2 (immunoglobulin superfamily containing leucine-rich repeat 2)
- Cryga (crystallin, gamma A)
- Sfrp4 (secreted frizzled-related protein 4)
- Hycc1 (hyccin PI4KA lipid kinase complex subunit 1)
- Tnc (tenascin C)
- Jarid2 (jumonji and AT-rich interaction domain containing 2)
- Plin4 (perilipin 4)
- Usp43 (ubiquitin specific peptidase 43)
- Lratd1 (LRAT domain containing 1)
- Sbsn (suprabasin)
- Rnf180 (ring finger protein 180)
- Nags (N-acetylglutamate synthase)
- Serpinb2 (serine (or cysteine) peptidase inhibitor, clade B, member 2)
- Ccn5 (cellular communication network factor 5)
- Mgst2 (microsomal glutathione S-transferase 2)
- Tpst2 (protein-tyrosine sulfotransferase 2)
- Nap1l2 (nucleosome assembly protein 1-like 2)
- Cadm4 (cell adhesion molecule 4)
- Hcn4 (hyperpolarization-activated, cyclic nucleotide-gated K+ 4)
- Pcdhac1 (protocadherin alpha subfamily C, 1)
- Kcnd2 (potassium voltage-gated channel, Shal-related family, member 2)
- Btnl2 (butyrophilin-like 2)
- Pnpo (pyridoxine 5'-phosphate oxidase)
- Ube2ql1 (ubiquitin-conjugating enzyme E2Q family-like 1)
- Trpm6 (transient receptor potential cation channel, subfamily M, member 6)
- Cited4 (Cbp/p300-interacting transactivator, with Glu/Asp-rich carboxy-terminal domain, 4)
- S100a6 (S100 calcium binding protein A6 (calcyclin))
- Rpp25 (ribonuclease P/MRP 25 subunit)
- Wnt4 (WNT family member 4)
- Ncoa7 (nuclear receptor coactivator 7)
- Runx2 (runt related transcription factor 2)
- Adgra1 (adhesion G protein-coupled receptor A1)
- Sh3gl2 (SH3-domain GRB2-like 2)
- Sema3d (sema domain, immunoglobulin domain (Ig), short basic domain, secreted, (semaphorin) 3D)
- S100a4 (S100 calcium binding protein A4)
- SLC35E2B
- Amigo1 (adhesion molecule with Ig like domain 1)
- Tgfa (transforming growth factor alpha)
- Wnt10b (WNT family member 10B)
- Sgms1 (sphingomyelin synthase 1)
